Organism: Homo sapiens
Source: Harmonizome dataset LINCS L1000 CMAP Chemical Perturbation Consensus Signatures
Set type: small molecule perturbation
Association: gene-small molecule associations by differential expression of gene following small molecule perturbation
Measurement: gene expression by L1000 assay

Increased expression (212):
CRNN, PITPNC1, CCDC92, ASMT, NXN, SLC13A2, NPHS1, DENND2B, BABAM2, LHX5, PAAF1, MYH6, KL, KRT4, FSTL1, PSMC3IP, FAM174B, PTGES3, TAX1BP3, MYL9, BLM, GCAT, ITPK1, ALPK3, LMAN2L,
FBXO40, PLBD1, GPR32, CD74, SLC7A10, P2RX2, RNF5, PSMB9, OGFOD2, PRDX2, CD160, ZBTB10, LETM1, CPLX2, GATD3, GUCY2D, HIRIP3, SULT2B1, SLC25A23, FN3K, JADE3, MPV17, CNGA3, ARMH3, ATP1A2,
DDX6, PDX1, MAGEB2, AKR1B1, UBE2L6, CNPPD1, VPS35L, CSTF2, CTRC, FABP5, PDE11A, REEP2, WFS1, LYZ, SMUG1, TXN2, H1-5, DNAJB2, MAL, ALG12, SLC22A11, ACOX3, UROS, RPL3L, CNP,
HOXB13, VCX2, IFITM2, COMMD9, HYDIN, LRIT1, ZFX, URB1, RBM6, EPCIP, TMEM184B, PIGQ, RRAS, MYF6, CLCN4, KIF5C, COPZ1, DHX57, NKAIN1, SCNN1G, METTL2B, CLCN1, ARHGEF4, SHQ1, THAP7,
NECAB2, PRDM16, TAGLN, BBLN, FCER1G, LZTR1, HOXA6, MYBPC1, POP5, PNLIPRP2, MCCC2, SBNO1, MCAT, NKX2-8, CAMTA1, CA14, PTMA, ITGB2, TTLL12, MB, DTNA, RNASEH2A, NFE2L2, RAB30, CTNNBL1,
DBP, RAD51, NT5DC2, AQP3, KCNC2, PPM1E, NAGA, REPS2, SRRD, COX15, RANBP1, NELL1, NLGN1, POMT1, LYPD3, HLA-DRA, DET1, FAM234B, CNOT9, GRM8, JMJD4, ARMCX4, PIERCE1, SMARCAL1, GPD1L,
CPB1, PRKN, SLC25A1, UBE2L3, NACAD, PPM1G, PYGM, TAF10, TGM3, H2BC14, CHMP4A, NPAS1, TEX11, GDF11, GLT8D1, ARHGAP1, TPI1, SERPINA3, SERPINB6, HOXA2, ICAM2, PMEL, COA3, RUVBL2, ABHD14A,
NPY, PEX10, MRPL36, WDR25, TUSC2, TBX5, LOC100130331, GPR25, KLK3, TIMM44, TRPM8, BCS1L, PPY2P, MRPS11, H2AJ, COTL1, PUS7L, PITX2, MTG1, PDK2, ABHD8, HCLS1, TYROBP, HMGN2, LINC01565,
TMLHE, SLC48A1, RAP1GDS1, SEMA3F, H1-4, UGT2A3, FGF8, CSRP2, LBX1, SYDE1, GDF2, FAM110D

Decreased expression (239):
CLASRP, LRP12, DLST, KAT6A, CDC50A, BCL6, GABPB1, SEMA6D, NCOA3, MMP19, CYP1A2, RPS16, TM2D1, NEAT1, INPP5B, GCKR, SLC30A1, SLCO1A2, CDH11, EML2, CDH17, ZNF701, ESF1, SOX4, N4BP2L1,
MATN1, GPX2, PTK2B, MAPK8IP3, TM4SF4, FOXA2, CHD4, LGI2, BAIAP2L2, SMNDC1, FUBP1, NDUFV2, WASHC5, HNRNPA0, PEPD, CCNL2, GNAI3, OR1E1, C7, CHST1, CHRM4, YTHDF2, PTGS2, CSNK1G1, RNF146,
RCBTB1, UBXN7, KDM7A, ZNF12, SYPL1, RAB14, ELF1, DLG1, SPRY1, EGR3, TRAF4, BDH1, TEC, SRSF4, PNN, DHX9, CRYGB, UFL1, SEC24D, SRRM2, ZIM2, RTCA, EPS8, LRRC41, ZNF654,
ROCK1, KIFC1, SEC62, CHTOP, FBXW7, SDHB, ZNF768, PAPPA, FGG, DNAJC7, MMP14, ARL2BP, CSHL1, GPRIN2, NASP, TRIM66, RABGGTB, TXNRD1, PDAP1, MAGOH, SUGP2, IFNA17, HOXB6, RAD23B, MCM2,
PCDH9, TWSG1, RALGDS, TFF2, CHST4, TSPAN5, DERL1, ZNF224, SCRG1, ARHGEF38, TSHB, CACNG5, TUT4, PSMA2, STK17B, NAPG, NAA15, RANBP9, COL11A2, FGA, GML, ASPH, GOLGA2, ALPK1, SNRPD1,
ANXA4, SCAMP1, NT5E, FA2H, IGSF9B, PRRC1, PPIG, PTPN2, TDO2, ACTR10, CPOX, LRRC37A3, APOH, SERINC1, RGS17, SMC3, SERPINE1, TCAF1, ANKRD12, CHD2, OR3A3, CHAT, RASSF9, ODAD2, MATR3,
ETV1, STAT5A, SNRNP70, CCKAR, HTR2A, BRD2, KLHL27, MTDH, VPS4B, HP, GCNT4, RNF39, LAMA3, MAPK8, FGB, SS18, ARSJ, C4BPA, ANKRA2, JAK3, SELENOF, PUM1, FOXI1, DHX38, CD34,
BCHE, GDF10, MAU2, EIF6, ALAS1, GSR, FGF7, FIP1L1, COPB1, SLCO1B3, CPT1A, MUC13, AP5M1, AZF1, EMILIN1, BTN2A1, GFM1, AKAP1, TFPI, SPIN1, MCM4, RPS8, ENY2, KIFBP, ZBTB35,
MARCHF5, UXT, PILRB, EMC2, GMCL1, GCM1, SLC17A7, MYC, PTPN14, DEPDC5, ZNF611, LGALS14, CCDC102B, HOXD11, PIK3CA, AHCYL1, KDSR, CMAHP, SRSF11, PDS5A, TAS2R14, CD82, DAPP1, STK17A, PTGFR,
RPL5, IGF1, ADSS2, CALCRL, F5, NRXN3, CCDC177, TMEM120B, CHD9, RABL6, ZFP36, MASP2, MTO1, CEP76

Set: BRD-K40732885
